Organism: Homo sapiens
Source: BioGRID ORCS
Library: Human CRISPR Library v.1.1 (CRISPRn, knockout, Cas9)
Format: Pool, negative selection
Genes scored: 17995
Analysis: BAGEL
Hit criterion: Score.1 (Bayes Factor) > 0.0
Study: Behan FM (2019), PMID 30971826

Hits (1301):
YARS1, XRCC6, XAB2, WDR74, WDR33, VPS28, VCP, UBL5, UBE2I, UBA52, POLR1F, TUBB, TRAPPC3, TOP2A, TONSL, THOC2, SRSF3, SRP54, SPC25, SPC24, SNRPG, SNRPF, SNRPE, SNRPD3, SNRPD2,
SNRPD1, SNRNP200, SMU1, SF3B5, SF3B6, SF1, SCD, SBDS, SARS1, RUVBL2, RRN3, RRM1, RPSA, RPS8, RPS7, RPS4X, RPS3, RPS28, RPS23, RPS21, RPS20, RPS2, RPS19, RPS18, RPS16,
RPS15A, RPS15, RPS12, RPS11, RPL8, RPL7, RPL5, RPL37A, RPL36A, RPL34, RPL32, RPL31, RPL30, RPL3, RPL27A, RPL26, RPL24, RPL22, RPL21, RPL19, RPL18A, RPL17, RPL15, RPL13, RPL12,
RPL11, RPA3, RPA1, RGPD6, RCL1, RCC1, RBX1, RANGAP1, PUF60, PSMD2, PSMB6, PSMB4, PSMA7, PSMA6, PSMA5, PSMA3, PSMA2, PRPF38A, PRPF19, PRELID1, PPWD1, PPIAL4G, POLR3B, POLR2K, POLR2B,
POLR2A, POLD1, PLK1, PHB2, PHB1, ORC6, NSF, NPIPA5, NOP16, NIFK, SNU13, NEDD1, NCBP2, NCBP1, NARS1, CIAO3, MYC, MTBP, MED6, MAT2A, MAD2L1, LSM5, LSM3, KRAS, KIF23,
KIF11, ISCU, INTS6, HSPA9, HSPA8, HNRNPL, HMGCS1, H2BC9, H2BC7, H2BC3, GTF2B, GSPT1, GINS2, FAU, FAM86B1, ERVW-1, EIF4E, EIF4A3, EIF4A1, EIF2B5, EIF1AX, EEF2, DTYMK, DTL, DHFR,
DHDDS, DDX56, DDX54, DBR1, DARS1, CSE1L, CPSF3, COPS5, CLP1, CDK1, CDC27, CCT6A, BUB3, BCL2L2-PABPN1, BANF1, ATP2A2, ARL2, ANAPC10, ANAPC1, ABCE1, VARS1, SMC4, SF3B4, RPF2, POLR1B,
MAK16, GUK1, RPL23, SNRNP25, GTPBP4, CRNKL1, COPB2, SNW1, CDK9, YJU2, MARS1, LSM2, CPSF2, RAD51, CCT8, SART3, PAFAH1B1, RPL36, IARS1, CHMP2A, VPS25, PRELID3B, NAPA, QARS1, MFAP1,
GEMIN5, SRSF2, EIF3F, MED20, INTS11, NUP85, RPL6, NOP58, RTF2, LAS1L, PRPF4, PSMB3, PRC1, RBMX, NAA50, GTF2E1, GPN1, HAUS1, GPN2, CDC7, CDT1, GMPS, ACTR10, POP5, SEC61A1,
POLR2H, ERCC3, CDC23, SYMPK, U2AF1, ATP6V0C, KIN, PFDN6, POLR3A, PSMC4, PRPF31, EPRS1, SRSF7, SEC13, AARS1, DKC1, AURKB, SF3A3, POLR2F, BUD23, EIF3D, LSM7, TTC27, RAN, CTDP1,
HNRNPK, ERH, MDN1, KAT8, EIF3A, BIRC5, RPLP1, DYNLRB1, UBTF, RPS27A, RPAP1, GINS1, SNRPA1, RPS6, CCT3, TUBGCP4, PRPF8, PLK4, SNUPN, DIMT1, HINFP, RPS5, LTO1, TRAPPC8, CDK7,
CDC20, POLR2E, TRMT112, GRPEL1, PPIL2, SLU7, PFN1, TSR2, EIF3B, PWP2, MCM2, DHX15, CKAP5, ECD, EIF2B2, TICRR, UTP20, SACM1L, ATP6V1A, RPL7A, RPLP0, RSL1D1, SF3B3, CAPZB, HEATR1,
SLC25A3, SRP19, MCM7, PCNA, DDB1, RPS14, DAD1, DDX49, USPL1, PSMC3, RPL23A, LCE1E, TBCD, DHX9, H2AC14, RRS1, GINS4, PPAN, PSMB5, EXOSC9, UFD1, SEH1L, EEF1A1, CHAF1B, SPOUT1,
HAUS6, TBL3, EXOSC4, PLGLB2, DYNC1I2, DHX37, TARS1, RPP38, PKMYT1, PABPN1, EIF2B4, CENPM, YBX1, ESPL1, CDC5L, RPL10A, EIF3I, DDX47, EFTUD2, TTC4, SDE2, CHEK1, NSA2, NUBP1, WDR75,
RPL18, TSLIG1, AQR, IGBP1, UXT, NUF2, DONSON, KCMF1, WDR18, MED4, NIP7, DDX20, PSMA4, RPS25, SIN3A, COPB1, PAK1IP1, CARS1, NAT10, RIOK1, ADSL, PPP1R12A, SPDL1, SDHC, U2AF2,
RPL38, ANAPC2, CDC16, TRNT1, NUP160, SUPT6H, CHMP6, MTREX, FARSB, SRBD1, POLD2, RPL13A, UTP6, PSMG4, PDRG1, TARDBP, SRSF1, RFC5, CCNK, BRF2, TAF6, MED28, NAA38, STX5, ATP6V1B2,
SNRNP27, PSMB2, MCM3AP, RPP21, DDX18, TOMM22, PSMC5, EIF3G, BCAS2, SNRNP35, GNL3, EXOSC2, LSM4, NAA15, TAF1C, ZNG1A, PRIM1, PSMD11, ALG1L1P, LUC7L3, WDR43, RBM17, SOD1, ZCCHC9, EFL1,
NVL, RPL7L1, DUT, TUBGCP2, POLR2C, NOL6, POP1, CDC45, MCM5, MED22, POLR2G, PMF1, SNAPC1, EXOSC7, SF3B2, PSMD6, RBBP8, NEDD8, RPLP2, NUTF2, RMP64, PAM16, ACTL6A, EIF2S3, SS18L2,
ELL, PSMC6, GEMIN6, RSL24D1, AAMP, GTF2A2, BYSL, IDH3A, TOP3A, BUB1, CENPE, PGAM4, COPS8, COPS6, NMD3, PSMG3, THOC5, NUS1, CCNA2, NOL7, COPS2, RFC2, COPA, SUPT5H, LARS1,
USP39, DHX16, MED14, BCLAF1, ALDOA, PRPF38B, AFG2B, CDC123, AK6, PRAMEF6, SAMM50, RBBP5, TERF1, ISG20L2, NUDT21, PPP1R10, TUBG1, MED27, HAUS3, INTS4, EIF5A, LETM1, UPF1, TAF1B, GGPS1,
BRF1, TNPO3, DDX21, ATP6V1E1, GTF2A1, HAUS4, ZNF407, SCFD1, PPP1R11, WDHD1, RAMAC, HYPK, EIF1AD, SSU72, CRCP, DHX33, PNN, CDC26, NOL9, EIF3CL, RPL4, SRRT, ANKLE2, DEXI, TSR1,
KRR1, CEBPZ, TAF12, MPHOSPH10, CDC37, PCID2, SSRP1, POLR1H, TUT1, DNMT1, RABGGTB, TUBGCP6, CMPK1, CPSF1, EIF2B3, INTS9, EXOSC8, RPL14, RBBP4, CFAP298, PSMB7, UTP18, TXNL4A, RPS9, RIOK2,
IMP3, FARSA, DDX10, CCT2, ATP1A1, RPF1, TFIP11, SMC3, NRDE2, CINP, WDR12, CTNNB1, GOSR2, PSMD14, PSMD3, NUP214, GNL3L, MEPCE, NUP133, UTP15, CHCHD4, POLR2D, GGTLC2, TOP1, GNL2,
MCM6, SNAPC3, EIF3E, SPCS3, XRN2, ILF3, LTV1, MIS12, NOP56, LYRM4, TPR, PHF5A, EIF6, FTSJ3, AHCTF1, SF3A1, SNAPC2, CDK11A, AFG2A, MED11, PES1, H2BC4, THG1L, KLF5, RACK1,
EIF1, PPIA, RPL27, RRP9, WDR46, RNGTT, PYROXD1, RAD21, SDAD1, RPL35, PSMD12, EIF2S1, PHAX, POLA2, GTF3A, OSGEP, CCT7, SF3A2, UTP11, POLR1A, CCNB1, INTS2, PPIL4, PSMA1, RRP7A,
SGO1, KARS1, GEMIN7, RPP30, RRP1, NUP88, IMP4, PMF1-BGLAP, INTS3, KPNB1, POLR3C, DDOST, ELOC, PLRG1, TSG101, LDHA, AATF, KNL1, DNAJC17, ANAPC5, DHX35, ATP6V0D1, DENR, THAP1, HYOU1,
MED30, CTR9, SNRNP70, LSG1, DDX52, CDC73, EBPL, NCAPH, GTF3C1, METTL14, SAP30BP, POP7, MAD2L2, PDCD7, CENPK, POLR1E, USP37, POLR2L, FSAF1, WDR70, TP53RK, NRBP1, RPS13, RPP14, PWP1,
RUVBL1, PPP1CB, WDR82, GPS1, OGDH, TRIAP1, UTP23, RPL28, UBE2C, PRMT5, YRDC, IMPDH2, TOPBP1, UBB, HAUS7, DDX51, IFITM3, CLNS1A, RNPS1, ZC3H8, NUP50, ZPR1, UPF2, RHEB, SMG5,
TMA7, FDX2, INTS7, RPL35A, NUP155, BOP1, ZBTB17, NOL10, PCBP1, PNO1, RAE1, VCY, TCF7L2, CWC22, ABCF1, HCFC1, POLD3, ELP3, ISY1, DBF4, UBA2, ATP6V1G1, DYNC1H1, MASTL, TBC1D3F,
XRCC5, POLR3F, PSMC1, NPAT, UBA1, UTP25, ZBTB35, ALG2, TXN, RRP12, DSCR4, RHOQ, TUBGCP5, ARIH1, NOC2L, BRIX1, FBL, RFC3, SPRTN, PPIE, NCAPG, WARS1, TOMM40, GBF1, ZMAT2,
NOPCHAP1, RNF20, GTF3C2, EXOSC6, CLSPN, CENPC, TRAPPC11, URI1, FNTB, NUBP2, PTMS, VCX2, ZBTB11, POLR1C, FNTA, COPG1, ISY1-RAB43, RBM14, PFDN2, AKIRIN2, CENPW, RBBP6, METAP2, TOE1, NUP153,
ANAPC4, FAM50A, ALYREF, ACTR2, WDR3, ERCC2, ETF1, SLC35B1, DNAJA1, H3C13, THOC7, AFG3L2, RBM39, NXF1, PGGT1B, SON, GPATCH1, AIRIM, DDX41, NOC4L, U2SURP, SEC61G, NUDC, TAF1A, COPZ1,
DHX8, SMG6, RPS10, POLR2I, NUDT4, TAF7, KANSL2, UTP4, SMC1A, WDR77, FIP1L1, MED31, GTF2H2C, EXOSC3, ENY2, GARS1, RFC4, ABT1, SSX4, PRPF40A, DHPS, FCF1, HARS1, POLR3K, GYPE,
KRTAP4-11, EIF5B, ZNHIT2, TRAPPC5, NOM1, CSTF3, COPS4, SAP18, AP2M1, MCM4, EIF2S2, TIMM9, FAM32A, TPRKB, CRCT1, DDX39B, UBE2S, NHP2, BMS1, NGDN, NRF1, RAC1, METAP1, SYF2, TRAPPC2,
TEX10, CCND1, H2BC11, TUBA1C, KRTAP5-6, DHFR2, ECT2, TRRAP, FBXO5, ZNF141, WDR36, H2BC13, MAX, TUBGCP3, INCENP, RMP24, TIMM13, NLE1, SNAPC5, NAA10, PREB, MTOR, CCT4, TRPM7, SKP1,
ZMAT5, GTF3C5, ELAC2, PTPN11, EIF5, GTF2H1, LIN52, CENPN, NOP10, H2BC15, TBCB, NDC80, DDX24, COPE, RBM19, METTL16, SFPQ, POM121C, LCE2A, ATP5MG, BAK1, BUD31, PISD, LSM6, HAUS5,
RAP1B, EIF4G2, ATP6AP2, RACGAP1, BCCIP, NSL1, PSMD13, AP3S1, KRTAP21-1, TIMM44, TELO2, INTS1, DDX6, ORC4, PRPF18, RABL2A, WFDC9, KANSL3, PCBP2, VPS26A, RNMT, THOC1, ORC5, DEFB129, THOC3,
PRMT1, DCTN5, TTK, ATP5F1A, DMAP1, TDG, AKR1B15, TBCA, MMS22L, NUCLEOLIN, RPS24, SASS6, BANP, DDX59, YAE1, AURKA, SRP9, SMC6, RNF113A, TIMELESS, CCT5, SF3B1, DDX3X, CTNNBL1, RRP15,
GTF2H4, PMPCA, H2AC16, ZWINT, USP10, NOP9, NPM1, TMA16, GEMIN2, SUGP1, HAUS8, NOL12, SNRPB, ZNF285, CIAO1, TRAPPC1, RPA2, IPO13, RRM2, PRB1, H2AC15, GEMIN4, MED17, NFYC, UQCRH,
ARCN1, KANSL1, CAD, FCGR1A, HJURP, SLC4A7, POT1, POLE, POTEJ, IPO11, POMP, TFRC, PSMB1, SDHD, SART1, RBMXL1, HSPE1, TLK2, PGD, PTBP1, PRDX3, NUMA1, DPY30, GMPPB, RTCB,
WDR25, CCNH, HMGCR, PAF1, LCE1F, GPN3, ATP5MF, RNPC3, MZT1, LCE1A, CCDC174, PSMD4, SENP6, RBM25, HAUS2, ESS2, RARS1, ATXN10, MCM3, WDR5, DCTN3, NAA20, TMEM230, TMEM183A, LSM11,
PABPC1, LSM12, CHAF1A, AP2S1, CHERP, CLTC, TTC1, HSP90B1, KDM8, TTI1, ZNF85, STN1, ALG11, MRPL34, SMS, CDC42, EXOSC5, HEPN1, USP17L5, POTEM, POLR3E, EIF3J, PRPF6, ADSS2, ATL2,
PELP1, YKT6, GLUL, TCP1, RAB1B, DUXA, GTF2F1, ABCB7, MTHFD1, PSMD1, CEP192, BORA, CRIPTO, ZNF335, 729574, ATP6V1F, NUP43, ZNF207, ATP6AP1, SKIC8, MYBBP1A, TUBA1B, COX20, TBCE, BUB1B,
SRFBP1, TRIM49D1, EIF3C, PPP1CA, DDX27, MFN2, NKAP, MED21, VMP1, SLC25A5, TRMT5, VEZF1, ELP1, RPL26L1, H2BC6, RPAP2, SSB, CTCF, WBP11, TOMM20, POP4, HNRNPC, SMC2, LONP1, SLC25A38,
CDCA8, CTC1, DIS3, PTTG1, DHX36, ZNF830, PRR13, KRTAP12-4, TAF1D, SCGB1C1, DNAAF10, BTBD7, CACTIN, OGT, TIMM10, ATP6V1H, H2AC17, RTF1, NOP14, ZNF429, MPPE1, CDC6, S100G, MVK, NDOR1,
H3C14, ORC1, GEMIN8, EIF3H, EXOC3, URB1, MED10, KRTAP4-4, RNF103-CHMP3, NDUFAF2, GOLGA6A, DEFB128, EBNA1BP2, CIAO2B, DDX1, RBM22, POLR1G, AKTIP, FKBP1A, LLPH, FLII, RAB6A, ST3GAL1, UBE2L3, ARHGAP11B,
CCDC59, MYBL2, SMNDC1, PPA1, VCF2, GTF2F2, MRPS21, OTOP1, EWSR1, GABPB1, SMC5, UBAP1, SRP68, NOL8, HSCB, DSN1, DEFB103B, DCTN2, DNAJC8, KRTAP5-8, BOLA3, TFDP1, TMX2, EEF1B2, PMPCB,
MRPS10, TAF13, ARMC10, PDCL2, TTF1, MBTPS1, GFER, CTPS1, LIMS4, VCX, SPATA31A3, ZRSR2, SURF6, PCF11, DDX46, SOCS5, PRAMEF5, PRAC1, SFSWAP, H2BC21, DEFB114, VTI1B, NCAPG2, RBM48, HMGA1,
PNISR, COX7B, NT5DC1, CENPA, UBE2M, DPPA3, STIL, CSTF1, GTF2H2, NUP205, TIPIN, AQP7, EIF5AL1, ZNF574, ARPP19, NPLOC4, WBP1, IK, CNOT3, DGCR8, ATP6V1D, POLA1, RWDD4, BACC1, PINX1,
PA2G4, TRIM61, MRPL36, EIF4G1, TUBG2, NDUFB3, CUL3, CENATAC, NOP53, NANP, YWHAZ, ADH5, KRTAP9-4, SUCLA2, UBE2V1, CDK6, ANLN, NUFIP1, XAGE3, AK4, NFYB, ZNF273, CCDC90B, RFC1, EEF1G,
STX18, GLE1, LIMS3, RBM28, C9orf78, GJA1, ZNG1C, SVBP, SMARCE1, LCE5A, SPRR2G, HMGN5, RPN2, IFNL2, COX7C, ZNF486, SRRM1, H3-4, PTP4A1, IGLON5, PPAN-P2RY11, ICE1, ELP2, ZNF658, HNRNPM,
CDCA5, MCTS1, GGTLC1, TMEM258, RBMX2, NCAPH2, SBNO1, ATP6V0B, CMC1, TTF2, EIF4H, NUP62, ZBTB12, SMG1, EAPP, PPP1R7, TRAM1L1, HDAC3, DNTTIP2, UMPS, YAP1, GAR1, UQCRFS1, NUP107, CCDC51,
APIP

Screen: Cell-essential genes in SW620
Genes with a Scaled Bayesian Factor (BF) greater than 0 were identified as fitness genes (hits) for this cell line in this CRISPR screen. The modified BAGEL analysis computed gene-level BFs by the sgRNAs by averaging them instead of summing them. A 5% FDR threshold was used.
Cells: SW620 (Colonic Cancer Cell Line)
Setup: Timecourse, 14 Days
Phenotype: cell proliferation
